Organism: Mus musculus
Source: Enrichr library HDSigDB Mouse 2021
Set type: gene signatures collected for Huntington's disease research
Resource: https://www.hdinhd.org/

Genes (10):
Calb1 Cdh12 Galntl6 Gng13 Igsf3 Lrrc4c Npas3 Plpp4 Slc30a3 Spon1

Gene set: Markers Absent From Sst Chodl GABAergic Neurons PMID26727548
Study: PMID:26727548
